# Hct116 Myc Tbe1 Ko GSE70833 1

Organism: Homo sapiens
Source: Enrichr library RNAseq Automatic GEO Signatures Human
Set type: genes differentially expressed between conditions of a GEO RNA-seq study

Up-regulated or higher (250):
CDKN2D, PEA15, ABHD4, TAB3, HES6, CDR2, CDK2AP2, FIGNL1, MAP3K3, CXorf38, KLHDC10, GOLGA8K, GGT1, OSBP, DDR2, SLC38A12, THBS1, BACE2, SMIM29, IL6ST, FAM177A1, KRT15, HBE1, CPEB4, HTR3A,
ALOXE3, ARFGEF3, MAP2K3, SH2D3A, MICA, DNHD1, ADAMTS16, GPX1, LATS2, IRF6, DDIT3, RP11-425L10.1, PHF1, ATG9B, TLE2, LATS1, DPP9, AC016739.2, TBC1D15, CALB2, CCP110, AC129492.1, SYNJ1, MCTP1, TFE3,
CPPED1, ELOA, NEDD9, TTC7A, AC093616.4, IFT20, LPIN1, MAB21L4, PTPN23, PTAFR, MYL12BP3, XRCC4, POLDIP3, KLF7, LVRN, COL13A1, COG3, YOD1, SMPD1, GPATCH11, CYP27B1, NR4A3, EFCAB14, ISL1, ZBTB41,
SERPINA5, SYNDIG1L, CAB39L, SLAIN2, NLRP5, RIOK3, STK40, SLC31A1, PIP4P1, ABI3BP, UBC, VPS26C, LMCD1, ARHGAP1, TENT5B, SUCO, AL109923.1, MSTO2P, SHROOM3, PTPN14, CYTH3, DNAJB2, CCSER2, DPH7, FBXW2,
TSC22D2, YWHAH, CPA4, VPS18, SART1, DDB2, AC090094.1, MINDY2, KHDC1L, CAVIN1, PUSL1, RAB11FIP5, LSM3, GOLGA4, SLC35E1, GOLT1B, TXNL4B, LMTK2, KRTAP2-3, MMUT, ARG2, HCFC2, ZBTB11, APOBEC3B, TIMP2,
PPM1H, STK17A, VEPH1, CPAP, MMADHC, CDC26, BCL6, IL32, ZRSR2, PTENP1, CUL4B, RUNX2, MBD1, HABP4, SMTN, BICDL1, RC3H1, BEX5, PJA2, GCM1, EEIG2, CREB5, ELL2, ZSWIM6, GLTP,
COL12A1, HLA-DRB3, TMED3, CTNNAL1, AC125232.1, ZZEF1, KYAT1, NHS, CSGALNACT2, DUSP5, DAAM1, TBC1D1, MGLL, KRT80, EHD1, ZNF598, C10orf105, CTD-2587H24.4, ATP6V1D, MTHFR, HLA-DPA1, RALGDS, PRSS8, CCND3, ZRANB1,
DAP, BCL7C, SLC12A4, KRT32, JAK1, TNXB, DCLK1, AMPD2, USP15, NMT2, OPTN, EIF3FP3, C1QTNF12, GET4, DRC1, HSPA5, NOCT, EPN1, CCDC82, ATG101, RBM15, POFUT2, BRI3, NLRP1, KLK5,
MANF, FTL, IGFBP6, C19orf33, CXXC1, TMEM40, AC009950.1, TSPAN13, PI4K2A, MVK, C2CD2L, FUNDC2, PEAK3, FNIP1, PPFIBP1, MAPRE2, VGF, MYO5B, ACBD3, HES4, PEG10, CCDC186, MVD, RHOA, PDIA4,
MAFF, MB21D2, RRAD, ARMC5, KRT10, SMN1, AFTPH, COPS4, TEAD1, PARD3, METTL17, EPB41, ALKBH5, AEN, PMAIP1, BIRC3, BCAR3, POLR2C, NF2, DBP, SPTY2D1, PPP1R15B, GAB2, NEU1, NUS1P1

Down-regulated or lower (250):
TEX19 ANXA10 AKAP12 ASPH ID2 TIPE1 SERPINH1 AREG EHBP1 AGPAT5 IGF2BP3 TRIM47 KIAA1143 ELOVL6 IRS1 HGSNAT JPT2 CDCP1 PCK2 RIDA NAT10 EXOSC10 MTR SEMA6C FERMT1
MARCKSL1 SMARCE1 RBMX PDLIM5 TMEM200A SFPQ ERRFI1 ID1 C5orf24 KRT23 IQANK1 PPP1R26 KLF4 TIMM22 PCDH7 ICAM1 ANKRD30BL RRS1 DUSP4 MCCC2 PDCD6 FNDC10 PKIB SLC38A1 SNRNP35
ITPRIPL2 KRCC1 HTR7 PLEKHG4 ZFP36L1 LRRCC1 NSUN2 KCNK6 RHPN1 RSPH3 ARL1 NUP88 ELF3 SLC7A2 ARL4A DAQB-143M3.10 COG8 RBM14 ADSS2 RORC OLFM2 IGSF9 AC009299.4 DARS2 PKD2
SEMA3A MYC ABCC3 SLC16A3 H2AX MTUS1 TAF15 PDE12 SLC38A2 AGRN SLC16A6 HAS3 PPP3CA CSPG4 DUSP6 NR2F1 C19orf48P SOX4 TMEM150C CTD-3088G3.8 ATP9A VMA21 HYAL1 ATF5 ZIC2
BOP1 SAMD5 FOXD4L1 CPOX TGIF1 SLC66A1LP SLC43A1 SOX12 PTDSS1 TMPO ENC1 RCC2 SH2D4A WNK2 GJA1 FZD6 FAM86B1 EGR3 BTF3L4 PLAUR MAGI1 WNT16 COL4A5 ANXA1 SHC1
TSC22D1 ZFP36L2 PODXL2 SPRR2D SLCO4A1 SYTL1 ZNF687 DDX3Y CHD7 SULT2B1 NQO1 ST6GALNAC2 IER5L VASP KRT18 NECTIN3 SLC40A1 TXLNGY BTC FAM86C2P DDX6 MFAP2 STXBP6 PTP4A3 DFFA
PSAT1 POGLUT1 FOXC1 LZTS2 GPRC5C MKX PKMYT1 SPRY4 FOXA2 MALL BMP2 ADAM19 GPR15 DECR1 CAMK2D RP11-577H5.5 IL27RA GJB2 BOK COMT ADCK5 PTPN9 KITLG HS3ST1 MTAP
NTSR1 TCF7L2 SCNN1A GTF2IRD1 RNF43 TRNP1 TCEAL4 ZNF827 PDGFRL CD33 MEX3A TNFRSF1A TNFAIP2 ZDHHC2 PDLIM7 WASHC5 SEC31A NHSL1 C1QL4 EWSR1 TACSTD2 GSDMD KIF19 PDE4B BRPF1
CRAT NASP DPEP1 MST1R NEK3 TK2 DCBLD2 ZBTB45P2 H1-0 NR2F2 CYP4F2 PABPC1L CYP24A1 CHRAC1 ZNF706 TRIOBP ACSL5 TIGD5 ARPC4 MYBBP1A MAN1A1 CCDC68 PON2 ABCC2 ZNF282
PSD4 APOBEC3G EFNA4 RFT1 TNS2 ETV1 PRKACB PHLDA1 YDJC RWDD2B ZMYND11 MID1 PKIA WLS C1RL USP9Y RPS4Y1 TIMM9 NHLRC2 FGF9 SACK1H HMGA2 RIOK2 FBXL6 CIRBP

Study: GSE70833
